Organism: Homo sapiens
Source: Harmonizome dataset Carcinogenome Chemical Perturbation Carcinogenicity Signatures
Set type: small molecule perturbation
Association: gene-small molecule perturbation associations by differential expression of gene following small molecule perturbation
Measurement: gene expression by L1000 assay

Increased expression (20):
- HERC6 (HECT and RLD domain containing E3 ubiquitin protein ligase family member 6)
- PLCB3 (phospholipase C beta 3)
- STAP2 (signal transducing adaptor family member 2)
- STK10 (serine/threonine kinase 10)
- SYNE2 (spectrin repeat containing nuclear envelope protein 2)
- STIMATE (STIM activating enhancer)
- KLHL9 (kelch like family member 9)
- CYCS (cytochrome c, somatic)
- CHMP6 (charged multivesicular body protein 6)
- SSBP2 (single stranded DNA binding protein 2)
- MAMLD1 (mastermind like domain containing 1)
- P4HTM (prolyl 4-hydroxylase, transmembrane)
- CYB561 (cytochrome b561)
- DIPK1A (divergent protein kinase domain 1A)
- PFDN2 (prefoldin subunit 2)
- MAP7 (microtubule associated protein 7)
- MPC2 (mitochondrial pyruvate carrier 2)
- UFM1 (ubiquitin fold modifier 1)
- RPA3 (replication protein A3)
- XPNPEP1 (X-prolyl aminopeptidase 1)

Decreased expression (18):
CCNB2, ADI1, CASP7, ZNF586, ST6GALNAC2, RFC2, TXNDC9, CCNB1, PRPF4, MRPS16, RNF167, ZMIZ1, TLCD3A, LDHD, IDH1, MRPS2, HOXD11, EIF5

Gene set: CRCGN014_HEPG2_3H:K22
dimethylnitrosamine 39.8 um perturbation at 3 h in HEPG2 (Carcinogenome)
